# LRMP

Organism: Homo sapiens
Source: Enrichr library LINCS L1000 CRISPR KO Consensus Sigs
Set type: genes differentially expressed after knockdown, knockout, mutation or overexpression of the named gene
Resource: https://maayanlab.cloud/sigcom-lincs/#/Download

Up-regulated or higher (246):
TSPAN7, TARBP1, NFATC3, ARHGAP19, HS3ST1, HIP1R, CSE1L, PCYOX1L, FBL, BPI, COG4, SPARC, PRIM1, PPP3CA, ALDH18A1, ALCAM, CST3, ADH5, NUDT4, ANO10, ATP10B, SMAGP, DCXR, SCD, ACAT2,
TNIK, CLCA2, IGFBP5, PTPRZ1, CEACAM8, TPX2, DCTN4, POLR2I, COLEC11, LIG1, PDZD8, DMBT1, LPL, BMP7, PRPF4, IL17RB, ANXA6, PCP4, CYFIP2, SERPINA1, LYZ, GAD1, MARCKSL1, POF1B, PIP5K1B,
CDH3, RNF128, MFAP3L, AGTR1, DMD, GPM6A, HEY1, CAMP, DHFR, ILK, MTHFD1, LSM5, PEBP1, TREM1, EIF4B, WNT5A, IMPDH2, MYBL1, ATP5MC2, RRM1, GAPDH, KRT17, FLOT2, PAN2, GOT2,
SELENOP, SEMA5A, NCALD, EIF3K, CIT, SLC6A1, CXCL12, F8, PGF, SF3B3, PAK1, RNASE3, TESC, NEBL, MST1, KCNJ16, PTK2, OGDHL, BHMT, PMP2, CYTL1, GATM, SELL, KCNJ15, TERF2,
TIMM22, ALDOC, RBM42, RPS5, ZDHHC6, SHCBP1, LAGE3, ASF1B, S100A12, PSMD4, KIF5C, SLC2A1, HBB, KIF2C, NOVA1, ACTA2, SORD, SPRR3, NTS, PLEK, ALDH6A1, VNN2, PLK1, RPL36, SOX9,
MXI1, RETN, RNASET2, RUBCNL, DNASE1L3, PFKFB3, CYP4F3, PTH2R, SERBP1, VNN1, CYP2C18, NRN1, FTO, BDH1, OPHN1, TCN1, GSTP1, RALB, CSTA, CALML3, DNAJA3, AKR1C3, HOPX, LASP1, LRP4,
MYBL2, LAMP5, HAL, SLC15A2, CEACAM1, CUEDC2, DEFA4, DHCR24, HEY2, CEACAM6, BANK1, TARP, ARG1, NTRK2, POLD2, CA2, MAL, UNG, STATH, FBXW4, UNC13B, PIP4K2B, DYSF, SORL1, KRT14,
FAH, RFC5, GINS2, PRG2, PAIP2B, PRUNE2, BCL2A1, BEX1, EBP, DHCR7, GPI, TACSTD2, ACKR3, PPBP, TYRO3, UQCRC1, HSDL2, MAMLD1, TP63, NGRN, RNASEH2A, CPS1, P4HB, SPRR1A, IRX5,
ZNF185, RRAGD, FCN1, ETFB, SFTPA2, ALDH5A1, TJP2, RNASE2, CASP2, COX15, CCNF, CCNG1, ANP32E, IFRD2, SPRR1B, CAPN3, STK10, CXCL14, FGR, ID4, MCM10, SCML1, SPRR2B, COPZ1, GLO1,
ALOX5, DKK3, BLM, TNC, CTSG, NME4, CPE, LTA4H, PER3, RNF167, PLP1, NMB, HPGD, CDH2, BAMBI, ATP5PD, GPD1L, MGAM, PKMYT1, BRCA1, SNCA

Down-regulated or lower (245):
SDC2 TACC1 CD14 PLTP RIN2 CFB BST2 ENC1 NAA15 OSMR ZNF331 SFRP1 SULF1 HGSNAT TFRC TNFAIP3 C1S ASPN ISG20 GULP1 ANXA1 MX1 F13A1 LY96 TMEM47
RARRES1 MS4A4A IL7R TPPP3 MBP PDCD6 MS4A6A SLC7A11 EMP1 LAMB1 EHF FILIP1L BRD4 AMIGO2 BCAP29 DUSP5 CD163 GPRC5A DOCK4 ST6GALNAC5 SERPINF1 CST1 ALDH7A1 PDGFRA TWF1
MCTP1 CHIC2 SNAI2 COL1A1 IFIT1 CCR2 TMEM70 PDCD10 VLDLR SPON2 AGAP1 SLC30A1 FGL2 COL6A2 PLAAT4 ISYNA1 NID2 CD58 ATF3 GTPBP8 ZC2HC1A CPM EGR1 ISG20L2 PTGIS
TMPRSS3 ASS1 SLC38A1 NVL ANKRD11 MFAP4 LEPROT MYC SGMS1 EIF5B TGM2 HOXB2 PRSS12 MOCOS RBPMS SMURF2 ESF1 PTS FTH1 SLC7A7 CCL2 DEPP1 RBP4 RBM3 PDPK1
LRRFIP1 CCN2 LXN KLF5 FPR3 ADAMDEC1 SLC26A2 CD9 TES CXCL11 COMMD8 CLGN ZNF586 FKBP11 LOXL1 LITAF COL6A3 ADH1B LYN EREG RAMP1 POSTN XAF1 CHI3L1 CHAC1
TOX3 PAK1IP1 PAPSS1 METRN BIK MREG TAX1BP3 YBX3 GADD45A KLF6 PLK2 HMOX1 CCN1 CCL8 ASAP2 PALLD FBLN1 PDGFRL WDR7 SLC38A6 ERBB3 TAGLN UBXN7 HERPUD1 EIF1AX
CRIP1 DCN DDAH1 KRT19 CFH GABRP CTSZ ZKSCAN1 RCBTB2 RAB9A CLCA4 MYO5C CILP THBS1 MMP1 TM4SF1 TFAP2C PHACTR2 GOLT1B DNMT3A GUCY1A1 WBP4 OSR2 RECQL EPB41L3
MXRA5 GREM1 MRPL13 SMPDL3A GAS6 DPYSL2 GLRX TNFSF10 PERP SERPINE1 LTBP2 TFPI2 PHLDA2 IFI27 LMO4 RUNX1T1 MICAL2 RTCA HLA-DQA1 CST6 CRK KRAS TMEM158 GATA6 SEC24D
RIOK3 ETNK1 NXN RNF6 PCSK5 BRD2 BMP4 CDKN2A ARHGEF3 SCAF11 COL15A1 RAP2B MMP10 PIR COL6A1 PAEP CAVIN1 ALDH1A1 FN1 DNAJB6 FAP PLAU DCAF10 SFRP4 STAT3
PMP22 CTSK RTN4 CTH SERPING1 COMP ST3GAL1 ZBTB35 AGR2 CARD10 VAMP8 DEPTOR HIRA CXCL10 NNMT CAP2 TRIB2 ISLR PEG10 PTPRC
